Snca KO mouse GSE19534 sample 556
Mus musculus, Enrichr library Gene Perturbations from GEO

Study: GSE19534
Set type: genes differentially expressed after knockdown, knockout, mutation or overexpression of the named gene
Resource: http://www.ncbi.nlm.nih.gov/geo/

Up-regulated or higher (300):
1110006E14RIK, 1300014J16Rik, 1500004A13Rik, 1500032P08Rik, 1700040G22Rik, 2310016G11Rik, 2610005L07Rik, 2610021A01Rik, 2610306M01Rik, 2610319H10Rik, 2700057C20Rik, 2810043O03Rik, 2810049E08Rik, 2810455D13Rik, 2900027M19Rik, 2900084O13Rik, 3100003M19Rik, 3632454L22Rik, 4432414F05Rik, 4632427E13Rik, 4732423E21Rik, 4833441D16Rik, 4930465M20Rik, 4930466K18Rik, 4930569F06Rik,
4930570G19Rik, 4930578I07Rik, 4930588G17Rik, 4931432E15Rik, 4932412D23Rik, 4932433N03Rik, 4933411K05Rik, 5330406M23Rik, 5730458M16Rik, 5830443J22Rik, 5830469G19Rik, 5830490A04Rik, 6330415B21Rik, 6330417A16Rik, 6330525I24Rik, 8030445P17Rik, 8430408J09Rik, 9330177L23RIK, 9330184L24Rik, 9630021D06RIK, 9630050E16Rik, A030005L19Rik, A130004G07RIK, A130064L14RIK, A330068G13Rik,
A430061O12Rik, A530079E22Rik, A630026N12Rik, A830010M09Rik, AA386476, Abhd3, AI426330, AI503316, AI662501, AI853106, Ankrd28, Ano3, Anxa9, Ap2b1, Arhgef3, Arhgef9, Asb9, Atosa, AU014972, AU019559, AU023762, AW061096, AW549877, B230214O09Rik, B430007K19RIK,
B830012L14Rik, BB166591, BC002189, Bcas2, Bend6, Bhlhe40, Bicra, Brinp3, Brwd3, Btbd18, Btg1, C030023E24Rik, C030040A22Rik, C130015C19, C130045F17Rik, C130073F10Rik, C130075A20Rik, C76555, C77648, C80120, Ca5b, Caap1, Carlr, Catspere2, Ccne2,
Ccnt2, Ccp110, Cenpc1, Cep290, Chic2, Cldn11, Cnksr3, Cnpy1, Cog7, Cripto, Cwf19l2, D10Ertd638e, D130051D11Rik, D19Ertd409e, D230044B12Rik, D530037H12Rik, D5Ertd798e, Dab1, Dact1, Dbp, Defb9, Dgki, Dmxl1, Dock4, Dop1a,
Dzip1l, E230008J23Rik, E230008O15Rik, Eea1, Egfl6, Egr4, Eif2ak4, Eif2s3y, Elapor2, Eml2, En2, Enox1, Epc2, Exoc6b, Fam169a, Fam228a, Fam240b, Fbxo11, Fcho2, Folh1, Foxp1, Fpgt, Frem1, Ftx, Gabrg2,
Ggcx, Glrb, Gm10336, Gm10501, Gm11266, Gm11944, Gm12108, GM19858, Gm19980, GM20120, Gm20747, Gm3556, Gm4924, Gm7072, Gorab, Gpr165, Grm4, Gsto1, Higd1c, Hk2, Hmgb1l, Hmgn2-ps1, Hnf1a, Hook1, Hoxd11,
Hps5, Ica1l, Il33, Ints6l, Jade3, Jmjd1c, Katnbl1, Kbtbd7, Kcne2, Kctd12, Kctd6, Kl, Klk1b9, Krt77, Lgals2, Lman1l, LOC100040601, LOC100505087, LOC102631981, LOC552906, LOC553090, Lrrc40, Lrrc58, Lrrtm2, Mab21l2,
Magea14, Magef1, Mapk1ip1l, Mei4, Mettl14, Mettl9, Mid1, Mreg, Mxi1, Nelfa, Nfu1, Nkain2, Nppb, Nr2f1, Nsmaf, Otx2os1, Ovgp1, Pacrgl, Padi3, Pcdhb20, Pcdhb9, Pcgf6, Pde10a, Pde4d, Pipox,
Pitrm1, Pkia, Plpp5, Pnisr, Ppip5k2, Ppp3cc, Prdm15, Prkaa1, Prkar2b, Ptpn22, Qtrt2, Ralgapa2, Rbis, Rbm39, Retsat, Ripply2, Rmnd5a, Rnf152, Rnpc3, Ros1, Rp1l1, Rpgr, Rpia, Rragd, Sanbr,
Scoc, Sema4f, Serpina1c, Sertad4, Sgk1, Sgk2, Sh2d5, Siah1b, Slc11a1, Slc16a7, Slc3a1, Snca, Snhg14, Sowaha, Srrm4os, Srsf11, Srsf12, Strip2, Taf3, Tbc1d8, Tent2, Tle2, Tnfaip6, Tnik, Trim66,
Tshz3, Ttr, Tubgcp3, Ucn3, Ufl1, Usf3, Wdr82, Wdr86, Wsb1, Xlr4c, Ythdc2, Zbed4, Zcchc7, Zfp180, Zfp2, Zfp317, Zfp53, Zfp60, Zfp62, Zfp65, Zfp658, Zfp781b, Zfp935, Zfyve16, Zic1

Down-regulated or lower (299):
0710001D07Rik, 1110008E08Rik, 1700018A04Rik, 2200002D01Rik, 2810404M03Rik, 2810408I11Rik, 3300002P13Rik, 4632428C04Rik, 4930406D14Rik, 4930474N05Rik, 4930488B22Rik, 4930505M18Rik, 4930519A11Rik, 4933406J09Rik, 4933428M09Rik, 5330411J11Rik, 8430436N08Rik, 9430027B09Rik, A630014C17Rik, Acsm5, Acy3, Adam8, Adtrp, Agt, Alas2,
Aldh1a2, Alox5ap, Alpk2, Alyref2, Dao, Apobec3, Apold1, Arhgdig, Arhgef5, Asb2, Atg101, AU020206, AW112010, AW556556, B230303A05Rik, Bag3, Banf2, Bank1, BB319198, Bpifa5, Bst2, C1ql1, C530020B09Rik, C79461, C79741,
C79743, C87499, Cabp7, Calhm4, Calhm5, Ccdc137, Ccdc3, Ccn2, Cd209d, Cd24a, Cd34, Cd48, Cd52, Cd74, Cldn5, Clec18a, Clec3b, Cnmd, Cntn4, Coil, Col10a1, Col15a1, Col3a1, Col4a2, Crip2,
Ctla2a, Ctxn1, Cxcl13, Cxcr3, Cxcr4, Cyyr1, D7Ertd316e, Dbt, Dcpp1, Dcpp2, Dguok, Doc2g, Dpm3, Dusp1, Dysf, Ecel1, Egfl8, Ehbp1l1, Elfn2, Emcn, Emp3, Engase, Erdr1x, Esam, Esx1,
Exoc3l4, F13a1, Fam216b, Fam227a, Fam47e, Fbp1, Fkbp8, Flt1, Fos, Foxc2, Fxyd1, Gbp2, Gbp2b, Gbp7, Gdpgp1, Gimap8, Glo1, Gm1123, Gm11544, Gm11681, Gm14133, Gm3227, GM3620, Gm5547, Gm6756,
Gm7334, Gm8096, GM9461, Gm9798, Gpr61, Gramd2b, Gstm2, H2-Aa, H2-T23, Hbb-b2, Hp, Hspb1, Hspbp1, Hyal1, Hycc1, Icam2, Ier2, Ifi27, Ifi27l2a, Ifi35, Ifi44, Ifi47, Ifit1, Ifit3, Ifitm1,
Ifitm2, Ifitm3, Ifitm6, Ifna2, Igkv6-23, Igtp, Iigp1, Inppl1, Irf7, Irgm1, Isg20, Isyna1, Itih2, Junb, Kazald1, Kcnk3, Klhdc8b, Klra18, Krt36, Lcn2, Lgals3, Lgals3bp, Lgals9, Lipt1, LOC100503611,
LOC102640815, LOC553093, Lrrn4, Lrg1, Lrrc75a, Ltb, Ltf, Lum, Ly6a, Ly6c1, Ly6f, Ly6h, Lyz1, Lyz2, Mboat4, Mgp, Mmp10, Mt3, Nmi, Nelfe, Net1, Ngp, Nkx2-2, Nnat, Npas4,
Ear2, Nr4a1, Ntrk1, Nxt1, Oas2, Oasl2, Odad2, Ogn, Olfm2, Olfml2b, Or5g26, Pask, Pax6os1, Pbp2, Pdia5, Pdyn, Pecam1, Pfkfb4, Pglyrp1, Pgm5, Phgdh, Pole4, Pomc, Ptgs2, Rag2,
Rdh7, Rhoj, Rhox9, Rimbp2, Rlbp1, Rnase4, Rnd3, Rpl31, Rsad2, Rtl5, Rtp4, S100a11, S100a8, S100a9, Sdf2l1, Sema4c, Serpind1, Siglece, Six2, Slc1a7, Slc22a6, Slc38a5, Slc39a11, Slc41a3, Slc47a1,
Slc5a1, Slc5a4a, Slc6a13, Slc6a20a, Slfn4, Smco1, Smim45, Sobp, Spdef, Spryd3, Srgn, Stmnd1, Stra6, Swsap1, Tdpoz1, Tent5c, Tgfbi, Tgm2, Thbd, Tie1, Tigd2, Tinagl1, Tjp3, Tlnrd1, Tmem119,
Tmem120a, Tmem121, Tmem269, Tmsb15a, Tnfsf13, Triap1, Trim25, Trim40, Tspo, Ttc23, Tubb2a-ps2, Usp18, Vstm4, Vtn, Vwa1, Wdr54, Wfdc1, Wnt2b, Wnt4, Wtip, Wwtr1, Zfp418, Zfp954, Zfy2
